# CPC019 PC3 6H-BRD-K58479490-10.0

Organism: Homo sapiens
Source: Enrichr library LINCS L1000 Chem Pert
Set type: genes differentially expressed after treatment with a drug or compound
Resource: https://clue.io/

Up-regulated or higher (22):
- ABL1 (ABL proto-oncogene 1, non-receptor tyrosine kinase)
- CHRDL1 (chordin like 1)
- ADH5 (alcohol dehydrogenase 5 (class III), chi polypeptide)
- C5 (complement C5)
- AP1M2 (adaptor related protein complex 1 subunit mu 2)
- ASRGL1 (asparaginase and isoaspartyl peptidase 1)
- NAXD (NAD(P)HX dehydratase)
- NRSN2 (neurensin 2)
- NOTCH1 (notch receptor 1)
- DSG2 (desmoglein 2)
- PTK2B (protein tyrosine kinase 2 beta)
- APOE (apolipoprotein E)
- NRTN (neurturin)
- CRTC3 (CREB regulated transcription coactivator 3)
- CBFA2T2 (CBFA2/RUNX1 partner transcriptional co-repressor 2)
- LRPAP1 (LDL receptor related protein associated protein 1)
- CDH3 (cadherin 3)
- GFAP (glial fibrillary acidic protein)
- GNB5 (G protein subunit beta 5)
- CCL25 (C-C motif chemokine ligand 25)
- HSD17B11 (hydroxysteroid 17-beta dehydrogenase 11)
- NOS3 (nitric oxide synthase 3)

Down-regulated or lower (5):
ANK2, ATP2B2, CAB39, DR1, ITGA4
